Organism: Homo sapiens
Source: Enrichr library LINCS L1000 Chem Pert
Set type: genes differentially expressed after treatment with a drug or compound
Resource: https://clue.io/

Up-regulated or higher (13):
- CCND1 (cyclin D1)
- STX1A (syntaxin 1A)
- TMEM230 (transmembrane protein 230)
- BLCAP (BLCAP apoptosis inducing factor)
- GPRASP3 (G protein-coupled receptor associated sorting protein family member 3)
- ARHGAP25 (Rho GTPase activating protein 25)
- ALPG (alkaline phosphatase, germ cell)
- NPAS2 (neuronal PAS domain protein 2)
- JUN (Jun proto-oncogene, AP-1 transcription factor subunit)
- ALOX5AP (arachidonate 5-lipoxygenase activating protein)
- PMM2 (phosphomannomutase 2)
- ANKRA2 (ankyrin repeat family A member 2)
- TCF12 (transcription factor 12)

Down-regulated or lower (12):
- AKT1 (AKT serine/threonine kinase 1)
- API5 (apoptosis inhibitor 5)
- AREG (amphiregulin)
- ARID5B (AT-rich interaction domain 5B)
- CDKN2D (cyclin dependent kinase inhibitor 2D)
- CIZ1 (CDKN1A interacting zinc finger protein 1)
- F11R (F11 receptor)
- HMBS (hydroxymethylbilane synthase)
- IL1R1 (interleukin 1 receptor type 1)
- PXN (paxillin)
- SLC25A13 (solute carrier family 25 member 13)
- TBPL1 (TATA-box binding protein like 1)

Gene set: CPC006 HCC515 24H-qs 11-10.0
